Organism: Rattus norvegicus
Source: Enrichr library DrugMatrix
Set type: genes differentially expressed in rat or human cells and tissues after a compound
Resource: https://ntp.niehs.nih.gov/drugmatrix/

Up-regulated or higher (286):
Sv2b, Sert1, Tbca, Atp6ap2, Rnf112, L1cam, Pgap6, Slc25a25, Cd74, Mphosph8, Arhgap21, Afg3l2, LOC100125365, Map4k3, Hnrnpm, Atp5po, Acsl3, Atp5mc3, Dock9, Itm2c, Pon2, Ddx27, Abcc1, Dgkg, Rab11fip5,
Snrpel1, Bhlhe41, Sncg, Map3k12, Rnps1, Itga7, Phpt1, Ncoa1, Cdipt, Rbm18, Uba2, Dhx16, Pitpnb, Rack1, Sparc, Myadm, Lhpp, Rnpep, Egln1, Serbp1, RGD1564906, Osbpl9, Ppfia4, Rims1, Lhfpl6,
Hpcal1, Nfib, Pnck, Rab6a, Popdc2, Ergic1, Tmem59l, Tubb4b, Stk10, Atp1b1, Mcm3ap, Adnp, Rere, Aldh3a2, Zfp219, Fbxw11, Trim35, Diaph1, Wbp2, Iars1, Snx3, Use1, Trim3, Dot1l, Hnrnpk,
Thap3, Cbln1, Il16, Inpp5a, Slc12a5, Laptm4b, Wdr1, Fbxo9, Mrps33, Msl2, Sptlc1, Trim2, Gng3, Usp33, Nrbp2, Phb2, Tmem50b, Wsb2, RGD1561181, Syt4, Dnpep, Ppfibp1, Snx5, Tprg1l, Dlg1,
Myh9, Col9a2, Msl1, Gabbr1, Nfe2l2, Tmem38a, LOC685548, Ctsf, Alas1, Txn1, Prps1, Rbm10, Nxph3, Gbe1, Sf3b2, Wdr13, Fam98b, S100a16, Plcg1, Notch2, Trak1, Reln, Ntmt1, Axin1, Pax6,
Lzts2, Slc6a1, Chd7, Cops4, Mtus1, Syngr3, Ssx2ip, Khdc4, Ubald1, Tmem50a, Purg, Eif5, Srsf11, Synj1, Cul3, Pkib, Kmt2b, Stat2, Cadps2, Scn3b, Clk4, LOC494529, Serpini1, Neurod1, Appbp2,
Pgam1, Efr3a, Cs, Cnn3, Apoc1, Psmd4, Rnase4, Tob2, Brox, Rps8, H1f0, Shfl, Tspan3, Klc4, Ankrd10, Kat2b, Tmpo, Cd63, Fat1, Tsen34, Nnat, Sparcl1, Slc38a2, Ca8, Rbbp7,
Asic3, Arl2bp, Shank3, Asic2, Cnot10, Dpp7, Dab2ip, Mrps5, Anp32e, Septin6, Tmed9, Acss2, Zfp142, Hipk1, Brpf1, Tle5, Tcp1, Acsl4, Tm9sf2, Itpa, Ndufb8, Ankrd13c, Hspb6, Cnot2, Btbd3,
Nedd4, Prph, Pecr, Elavl3, Son, Hrg, Asb8, Bex3, Rpl23, Fam91a1, Mxd4, Timp4, Mier1, Ckap5, Smim7, Glul, Hmgn3, Ptgds, Aqp4, Fam237a, Nlgn2, Zwint, Plpp3, Tacr1, Zfp330,
Txnip, Tgoln2, Secisbp2l, Kmt2c, Nrep, Akap12, Ndufb11, C17h6orf62-ps1, Ndufb7, Sh3bgr, Hk1, Slc12a2, Adora3, Rdh14, Acaa2, Gle1, Vsnl1, Ptcd3, Med25, Vim, Atp6v1a, Furin, Cnksr2, Selenom, Uhrf2,
Septin4, Dapk1, Rmnd5a, Map2k1, Hspa8, Mrfap1, Phyhip, Igfbp5, Sorbs1, Nme2, Camk2b, Grin2c, Ubr5, Slc19a1, Inhbe, Fgfr2, Dync1i2, Sltm, Rtn1, Dync1li2, Urod, Gpm6a, Mrpl28, Pkp4, Macroh2a1,
Pan3, Xpo7, Zfand6, Arxes1, Acly, Mfn2, Sec11c, Tyrobp, Armcx2, Tnc, Prr13

Down-regulated or lower (314):
Ar, Ube2l3, Mbp, Arpc1a, Rtn4, Impact, Mat2b, Degs1, Hmga2, Nudt16l1, Negr1, Isyna1, Rabep1, Mdh2, Ywhae, Gdi2, Kctd1, Calb1, Gpr88, Npy, Cspg5, Plekhb2, Slc48a1, Psmd6, Cacna2d1,
Prkar1a, Rpl10a, Mapk8ip1, Lrp1, Atp6v1c1, Pts, Pgrmc1, Spcs3, Id3, Araf, Wdr54, Slc16a1, Fabp7, Crym, Pklr, Acta2, Stmn3, Nit1, Ndufb10, Meg3, Pllp, Fam120a, Rrp7a, Srm, Srsf5,
Ldhb, Tomm22, Lmo4, Elfn2, Smad5, Hand1, C1qtnf4, Apoe, Ldha, Strn4, Ppp3ca, Fmnl1, Apoo, Mapk1, Samm50, Nudt3, Tsc22d1, Syt11, Gnb1, Sdhb, Atp1a2, Cplx2, Dnaja2, Arf3, Dync1i1,
Ppp1r12c, Ctxn1, Cstb, Nptn, Pgk1, Ppp1r9b, Uqcc2, Dkk3, Pabir1, Fth1, Camk2n1, Fam76a, Mtcl1, Pcsk1n, Fkbp1a, Rasl10b, Med10, Arl8b, Rps6, Cacnb3, Pdp1, Dohh, Tmem256, Psat1, Spetex2gl1,
Akr1a1, Ccng1, Psmb7, Rpl6, Kcnb1, Ndufa3, Git1, Calm2, Baiap2, Nme1, Rpl12, Anapc11, S100a1, Gsta2, Fez1, Brd2, Rpl10, Schip1, Clta, Psmb3, Stmn2, Cox7b, Lamp1, Speg, Gpr85,
Macir, Lin7b, Bcr, Idh3a, Ppp1ca, Cycs, Psma1, Atp5mc1, Sccpdh, Cx3cl1, Atp6v0b, Rab11b, Matk, Atp5f1d, Tmbim6, Uchl1, Ptprn2, PMF31, Mgll, Ywhag, Arhgap11a, Adra2b, Adra1b, Acap3, Nell2,
Map1b, Ap2m1, Spag9, Usp5, Hp1bp3, Sst, Ppp1r1b, Hdac11, Rab26, Smim48, Rasl10a, Fam107a, Atp5f1a, Rapgef4, Plp1, Pum2, Sdcbp, Klc1, Tac1, Sult4a1, Entrep3, Rab3a, Mobp, Grm3, Snw1,
Mtor, Pianp, Camk2a, Mlip, Camk1, Vps29, Hrh3, Mal2, Banf1, Dynll1, Rraga, Slc25a4, Alcam, Ppp2r1b, Ctsd, Gria2, Tomm20, Rps11, Cldnd1, Cyb561, Kdm5b, Nsmf, Atp6v0e2, Cstpp1, Plekha1,
Bsn, Ndufa10l1, Lmbrd1, Csrp1, Aldoc, Rpl32, Kcna2, Klhdc3, Ddi2, Penk, Armcx3, Map2k5, Hcfc1r1, Atp2b1, Ndrg4, Sptbn2, Scoc, Gpm6b, Bsg, Calm3, Ddn, Atrnl1, Selenow, Rps10, Kifbp,
Elmod1, Rnasek, Kcnab1, Rpl39, Ndufb5, Prickle3, Arf5, Mpc1, Marcksl1, Cabp1, Mtpn, Bin1, Gtf2h5, S100b, Prkcz, Fem1b, Tsc2, Rps15, Cavin3, Trio, Cox17, Ibsp, Rgs4, C18h18orf32, Vps4a,
Ldhal1, Snn, Cldn11, Ramp1, Pde10a, Guk1, Tuba1b, Map1a, Mt3, Gap43, Syt5, Tpsb2, Cdip1, Dusp8, Cnpy3, Rpl29, Ran, Fcf1, Zfhx4, Sytl2, Cox7a2l, Cdh13, Eif3g, Nudt4, Pcp4l1,
Ndfip1, Atp5f1c, Cfl1, Faim2, Scg5, Nap1l1, Ppp3r1, Hpca, Ndufv2, Stmn1, Hsbp1, Tollip, Epha4, Tspyl4, Nr3c1, Bap1, Thra, Amfr, Hmgb1, Rnf187, Pdpk1, Kifap3, Pde4b, Src, Ncald,
Rps20, Adora2a, Scd2, Astn1, Ywhah, Cbln2, Rpsa, Slc17a7, Enc1, Dusp3, Sncb, Manbal, Cacna2d3, Gda

Set: Theophylline-225 mg/kg in Water-Rat-Brain-3d
